# A549 THALIDOMIDE 10NM 24H

Organism: Homo sapiens
Source: Enrichr library Sciplex Drug Perturbation Signatures 2025
Set type: genes differentially expressed after treatment with a drug or compound
Resource: https://jaspar.elixir.no/

Up-regulated or higher (500):
AARS1, ABCC1, ABCG2, ABHD12, ABHD2, ABI1, ABL1, ABTB3, ACBD6, ACTG1, ACTN4, ADAR, AGFG1, AGR2, AHNAK2, AK1, AKAP12, AKR1B10, AKR1C2, AKR1C3, ALCAM, ALDH1A1, ALDH3A1, ALDH7A1, AMIGO2,
AMOTL1, ANAPC5, ANKRD11, ANKRD26, ANKRD30BL, ANLN, ANP32A, ANP32B, ANXA1, ANXA2, ANXA7, ANXA8L1, ARF3, ARHGAP1, ARHGDIA, ARRB1, ASAP1, ASPH, ASPM, ASXL2, ATAD2, ATAD5, ATG10, ATG2B, ATL3,
ATP2A2, ATP2B1, ATP8B1, ATP9B, ATRN, B3GALNT2, BASP1, BAZ1A, BAZ2A, BCAP29, BCL11B, BCL2L11, BICD1, BLVRB, BMPR1A, BOD1L1, BRCA1, BRIP1, BRPF3, BTN3A3, BZW2, CACNA2D1, CACUL1, CAMK2D, CAND1,
CANX, CBX5, CCAR1, CCDC137, CCDC47, CCDC6, CCND1, CCNT2, CD320, CD63, CD81, CDC123, CDC37, CDC50A, CDC73, CDK5RAP2, CDK6, CDK8, CDKAL1, CDYL, CEACAM6, CENATAC, CENPE, CENPF, CENPI,
CENPK, CEP95, CFDP1, CHD1L, CHD6, CHD9, CHIC1, CHST11, CHST12, CLASRP, CLPTM1, CLU, CMSS1, CNOT4, COA3, CORO1C, CREBBP, CRKL, CRY1, CSGALNACT1, CYP4F11, DCBLD2, DCLK2, DDX23, DDX50,
DENND1B, DENND6A, DERA, DGLUCY, DHX37, DIAPH1, DIAPH2, DIDO1, DKK1, DLG1, DNA2, DNAJC1, DOCK7, DSCAM, DST, ECHDC1, ECPAS, EGLN1, EIF3A, EIF3B, EIF4G1, EIF5AL1, ELL2, ELOVL6, EMC7,
EML4, EMP2, ENO1, EPC1, ERC1, ESYT2, FANCA, FANCI, FANCL, FAU, FBL, FBXO16, FBXO46, FBXW11, FBXW7, FDPS, FLNA, FNBP1L, FOXJ3, FTL, FXYD5, G2E3, GALNT1, GALNT2, GAPDH,
GATD1, GCLC, GCLM, GGA3, GLIS3, GMPS, GNB1, GON4L, GPBP1, GPRIN3, GPX2, GRIK5, GRK5, GTF3C1, GXYLT1, HACD2, HACD3, HDLBP, HELLS, HERC2, HNRNPA2B1, HNRNPU, HSP90AA1, HSP90AB1, HSP90B1,
HSPA5, HUWE1, IGF1R, IGF2BP1, IKBIP, IL1R1, INSIG1, IPO4, IPO5, ITFG1, ITGB1, ITPRIPL2, JAZF1, JPT1, KANSL1, KCTD13, KHSRP, KIAA0319, KIF2A, KIF4A, KIF5B, KLF12, KNOP1, KPNA6, KPNB1,
KRT18, KRT81, LACTB2, LAMC1, LAMP2, LAPTM4B, LARGE1, LARP1, LDHA, LDHB, LIMS1, LMBR1, LMNA, LMNB1, LMO7, LMTK2, LNX1, LPIN1, LPP, LRP6, LSG1, MALSU1, MAML3, MAP2K2, MAP2K6,
MAP4K3, MAST4, MBOAT2, MBTD1, MBTPS1, MCM4, MCM6, MCM8, MECP2, MED13, MED13L, MEIS2, MELK, METTL15, METTL2A, MFSD12, MISP, MKI67, MLEC, MLLT10, MMS22L, MORC4, MPHOSPH9, MRTFB, MSH6,
MTPN, MTRR, MUSK, MYADM, MYCBP2, MYH9, MYO10, MYO1E, MYO5C, MYO9B, MZT2B, NAA20, NAP1L1, NASP, NCAPD2, NCAPG2, NCOA6, NCOR2, NDE1, NDUFAB1, NFIB, NIBAN2, NLN, NME1, NOC2L,
NOLC1, NOP53, NOP56, NPDC1, NR1D2, NR6A1, NRAS, NRCAM, NRIP1, NRP1, NTS, NUDT5, NUP35, NVL, OSGIN2, OSMR, PA2G4, PABPC1, PABPC4, PACSIN2, PARD3, PARK7, PDCD6IP, PDE3A, PDIA6,
PDLIM5, PGRMC2, PHF12, PHF3, PHGDH, PHKA2, PI4KA, PIBF1, PIGL, PIK3CB, PKM, PLEKHA6, POLK, POLR2L, POLR3A, PPM1G, PPP3CA, PRKCE, PRKDC, PRMT1, PROC, PRR11, PRRC2C, PRSS23, PSMC3,
PSMC4, PTBP1, PTMA, PTMS, PTP4A1, PTP4A2, PUS7, QSER1, RAB10, RAB33B, RABL6, RAD51B, RALGPS1, RALY, RBBP4, RBBP6, RBL1, RBM47, RBMS1, RCOR1, REV3L, RFT1, RFX3, RNF213, RNF217,
RNPS1, ROBO1, RPL14, RPL15, RPL26, RPL37A, RPLP1, RPN1, RPS16, RPS19, RPS29, RPS4X, RPS6KC1, RREB1, RRP36, RSRC1, RTTN, RUVBL1, RUVBL2, S100A6, SART3, SEMA3C, SEPTIN6, SERPINB6, SETD5,
SETD7, SFTPA2, SH3D19, SIL1, SLC19A1, SLC23A1, SLC35B4, SLC38A1, SLC38A10, SLC71A2, SLF2, SMAD3, SMARCA2, SMC3, SNRPB, SNRPD2, SOCS4, SPG11, SPTBN1, SQLE, SRFBP1, SRGAP2, SRPK1, SSRP1, STAT1,
STK4, STRN3, SUMO2, SUPT3H, SUPT5H, SYT1, TACC3, TAF1D, TAGLN2, TBC1D5, TCERG1, TCF12, TCF7L2, TCP1, TESC, TFCP2, THADA, TLN1, TM4SF1, TMPO, TMSB4X, TNPO1, TOB1, TOP2A, TPM3,
TPT1, TRA2B, TRAM1, TRIM66, TRIO, TRMT112, TSC2, TTC3, TTLL10, TUBGCP5, TUSC3, TXNRD1, UBB, UBC, UBE2E3, UBL4A, UBTF, UGCG, USP32, USP54, UTP14A, VAC14, VCP, VGLL4, VKORC1L1,
VMP1, VTA1, WDHD1, WDR33, WDR43, WDR70, WEE1, WNK1, WWC1, WWTR1, XPO1, XPO7, XRCC5, YAF2, YBX1, YBX3, YWHAB, ZBTB25, ZBTB38, ZEB1, ZFAND3, ZFP36L2, ZMYM5, ZNF107, ZWILCH

Down-regulated or lower (500):
ABCC3, ABCC5, ABLIM1, ABTB2, ACER3, ACLY, ACSL3, ACYP2, ADAM17, ADAMTS10, ADCY8, ADGRG6, ADPGK, AFF1, AGAP1, AHCY, AKAP13, AKR1C1, AKT3, ANAPC1, ANK3, ANKRD17, ANKRD44, ANTXR1, APBB2,
APPBP2, ARF1, ARFGEF2, ARFGEF3, ARHGAP10, ARHGAP12, ARHGAP18, ARHGAP21, ARHGAP26, ARHGAP32, ARHGAP42, ARHGAP5, ARHGEF28, ARIH1, ATAD2B, ATE1, ATG4B, ATG5, ATOSA, ATXN2, ATXN3, AXL, B4GALT5, BABAM2, BAIAP2L1,
BAZ1B, BAZ2B, BCAT2, BCL2L1, BIRC6, BMPR1B, BMPR2, BNIP3L, BZW1, C5, C5AR1, CACNA1D, CAMK1D, CAMSAP2, CAPNS1, CAPZA2, CARNMT1, CARS1, CBFA2T2, CBR4, CD44, CD59, CDH17, CEACAM1, CELSR1,
CERS6, CLCN7, CLIP2, CLN8, CLOCK, CMIP, CNTN1, CNTNAP3B, COBL, COL4A4, COP1, CP, CPT1A, CRLF3, CSNK2A2, CSRP1, CTPS1, CTSD, CUL1, CUL5, CUX1, CXCL5, CYB5B, CYP24A1, CYP2S1,
CYSTM1, DAAM1, DAPK1, DCAF6, DDB1, DDTL, DENND10, DENND1A, DENND4C, DENND5B, DGKH, DHTKD1, DHX34, DHX57, DNAH14, DOCK4, DOCK5, DROSHA, DSCAML1, DTNB, DUSP4, DYM, DYNC1H1, DYRK1A, EEF1B2,
EFNA5, EHBP1, EIF4G3, ELF3, ELOF1, EPB41L1, EPB41L5, EPRS1, EPS8L2, ERC2, ERN1, ESF1, EVA1C, EXOC2, EXT1, EZH1, EZR, FA2H, FAM107B, FAM171A1, FARP2, FBXL20, FBXO11, FCGBP, FGA,
FGB, FGD6, FIGN, FILIP1, FN1, FNDC3B, FOXK2, FRMD3, FRYL, FSTL4, FUT8, FZR1, G3BP2, GALK2, GBE1, GCFC2, GCNT2, GEN1, GFPT1, GJD3, GMCL1, GMDS, GNG12, GOLPH3L, GPATCH8,
GPCPD1, GPRC5A, GRB14, GSK3B, GSR, GTF2F2, HDAC8, HEATR5A, HECTD4, HERC1, HERC4, HIF1A, HIP1, HNRNPL, HNRNPR, HOOK3, HSPD1, HSPG2, INAVA, INPP4B, IPO7, IRS2, ITGA3, ITGB4, ITGB5,
ITSN1, JUP, KANK1, KAT6B, KCMF1, KCNQ5, KDM5A, KIF13A, KIF16B, KLHL24, KMT5B, KRIT1, LAMA5, LAMB1, LARP4B, LDLR, LGALS3BP, LIMD1, LIPH, LPAR1, LRBA, LRIG1, LRMDA, LRP10, LRP1B,
LRP8, LRRFIP2, LUC7L, LUC7L3, M6PR, MAN2C1, MAP2K5, MAPK8IP3, MARK3, MAST2, MBNL1, MDM2, MEGF9, METAP2, MIA3, MICU1, MKLN1, MLPH, MLXIP, MMAB, MPRIP, MRTFA, MSI2, MTHFD1L, MTUS1,
MUC5AC, MUC5B, MYOF, MYRF, N4BP2L2, NAA40, NBEA, NBEAL1, NBPF15, NCEH1, NCOA3, NCOR1, NDUFV1, NEK7, NFAT5, NFE2L2, NFIA, NLK, NOSTRIN, NOVA1, NPAS2, NQO1, NRG1, NTN4, NUCB1,
NUDCD3, NUFIP2, NUMB, NUMBL, NUP210, OGA, OSBPL9, PACS1, PAFAH1B2, PAN3, PAPOLA, PARD3B, PBRM1, PBX1, PCDHB16, PCED1B, PCNX2, PCSK7, PCYOX1, PDE4D, PDE8A, PDGFD, PDIA3, PDS5B, PDXK,
PECR, PGK1, PHF21A, PHIP, PHLPP2, PIK3C3, PKN2, PKP4, PLA2G4A, PLAUR, PLEC, PM20D1, PMEPA1, POLR2A, PPA2, PPCDC, PPP2R5C, PPP4R1, PPP6R2, PRKAA1, PRKCA, PSIP1, PSMD11, PTBP2, PTGR1,
PTK2, PTPN12, PTPN2, PTPRF, PTPRG, PTPRJ, PXMP2, PYGB, QRSL1, RAB31, RAB6A, RABGAP1, RABGAP1L, RAD54L2, RAD9A, RALGAPA1, RALGAPA2, RAP1B, RAPH1, RARS1, RBFOX3, RBM20, RBM3, RBM6, RBMS2,
RERE, RHOBTB1, RHOF, RHPN2, RMND5A, RNASE3, RNF103-CHMP3, RNF115, RNF130, RNF145, RNF216, RPL18A, RPL23A, RPRD2, RPS11, RPS6KB1, RPS8, RPS9, RUSC2, S100A4, SARAF, SCD, SDC1, SEC11A, SEL1L3,
SEPTIN10, SEPTIN11, SEPTIN9, SERF2, SERINC5, SESTD1, SF3B1, SH3PXD2A, SH3PXD2B, SHANK2, SHLD1, SINHCAF, SIPA1L1, SIPA1L3, SLC12A2, SLC25A37, SLC25A43, SLC2A3, SLC33A1, SLC35F3, SLC39A11, SMOC1, SMURF1, SMURF2, SMYD3,
SNX14, SNX4, SOCS6, SON, SOX12, SP100, SPACA6, SPATA7, SPATS2, SPG7, SPINT2, SPRED2, SQSTM1, SREBF1, SREBF2, SRPK2, SRSF11, SSH2, ST3GAL6, STAG2, STAT3, STAU1, STRBP, SUPT16H, SVIL,
SYNE1, SYNE2, TACC2, TANC1, TANC2, TAPBP, TBC1D8, TBX18, TBX3, TFPI, THRB, THSD4, THSD7A, TLK2, TLN2, TM4SF4, TMED10, TMEM123, TMEM135, TMOD3, TMTC2, TNFRSF1A, TNRC18, TNRC6B, TNS3,
TNS4, TOM1L2, TP53I3, TPD52L1, TRAM2, TRMT61B, TRPC4AP, TTC19, TTC28, TTC6, UBAP2, UBE2K, UBE3C, UBE3D, UBR2, UBR5, UEVLD, UGDH, UPF3B, URI1, USP34, USP37, USP53, VAPA, VCAN,
VPS13C, VPS53, VPS54, VPS72, VTI1A, WAC, WDR20, WDR7, WIPF1, WRN, WWC3, WWOX, WWP1, XPR1, YME1L1, ZBTB20, ZC3H12C, ZC3H3, ZCCHC10, ZCCHC7, ZDHHC20, ZMAT4, ZNF331, ZZEF1, ZZZ3
